# SB290157

Organism: Homo sapiens
Source: Enrichr library Proteomics Drug Atlas 2023
Set type: proteins whose abundance changes after treatment with a compound
Resource: https://www.nature.com/articles/s41587-022-01539-0

Up-regulated or higher (146):
- AAMDC (adipogenesis associated Mth938 domain containing)
- ADIRF (adipogenesis regulatory factor)
- ADSS1 (adenylosuccinate synthase 1)
- APBB1 (amyloid beta precursor protein binding family B member 1)
- ARHGAP28 (Rho GTPase activating protein 28)
- ARHGDIB (Rho GDP dissociation inhibitor beta)
- ARID5B (AT-rich interaction domain 5B)
- ARL8A (ARF like GTPase 8A)
- ART5 (ADP-ribosyltransferase 5)
- B9D1 (B9 domain containing 1)
- BAIAP2 (BAR/IMD domain containing adaptor protein 2)
- BANF1 (barrier to autointegration nuclear assembly factor 1)
- BHLHA15 (basic helix-loop-helix family member a15)
- BLOC1S3 (biogenesis of lysosomal organelles complex 1 subunit 3)
- BLOC1S4 (biogenesis of lysosomal organelles complex 1 subunit 4)
- BLOC1S5 (biogenesis of lysosomal organelles complex 1 subunit 5)
- BOD1 (biorientation of chromosomes in cell division 1)
- CA13 (carbonic anhydrase 13)
- CBLB (Cbl proto-oncogene B)
- CCNY (cyclin Y)
- CD320 (CD320 molecule)
- CDC25B (cell division cycle 25B)
- CDC26 (cell division cycle 26)
- CDC42EP2 (CDC42 effector protein 2)
- CDC45 (cell division cycle 45)
- CENPK (centromere protein K)
- CEP112 (centrosomal protein 112)
- CEP63 (centrosomal protein 63)
- CEP85L (centrosomal protein 85L)
- CHCHD4 (coiled-coil-helix-coiled-coil-helix domain containing 4)
- CHURC1 (churchill domain containing 1)
- CMC1 (C-X9-C motif containing 1)
- CNBP (CCHC-type zinc finger nucleic acid binding protein)
- CNPY2 (canopy FGF signaling regulator 2)
- COA5 (cytochrome c oxidase assembly factor 5)
- COMMD3 (COMM domain containing 3)
- COPRS (coordinator of PRMT5 and differentiation stimulator)
- CROCC2 (ciliary rootlet coiled-coil, rootletin family member 2)
- DES (desmin)
- DOCK11 (dedicator of cytokinesis 11)
- DPH6 (diphthamine biosynthesis 6)
- DPY30 (dpy-30 histone methyltransferase complex regulatory subunit)
- EMC8 (ER membrane protein complex subunit 8)
- FAM177A1 (family with sequence similarity 177 member A1)
- FBXW7 (F-box and WD repeat domain containing 7)
- FDXACB1 (ferredoxin-fold anticodon binding domain containing 1)
- FGFR1OP2 (FGFR1 oncogene partner 2)
- FGG (fibrinogen gamma chain)
- FOXP1 (forkhead box P1)
- FRMPD1 (FERM and PDZ domain containing 1)
- GID8 (GID complex subunit 8 homolog)
- GINS4 (GINS complex subunit 4)
- GON7 (GON7 subunit of KEOPS complex)
- GPAT2 (glycerol-3-phosphate acyltransferase 2, mitochondrial)
- GRK5 (G protein-coupled receptor kinase 5)
- HAUS7 (HAUS augmin like complex subunit 7)
- HERC3 (HECT and RLD domain containing E3 ubiquitin protein ligase 3)
- HNF4A (hepatocyte nuclear factor 4 alpha)
- HOXA9 (homeobox A9)
- ID1 (inhibitor of DNA binding 1)
- ITGB1BP1 (integrin subunit beta 1 binding protein 1)
- ITGB2 (integrin subunit beta 2)
- ITGB8 (integrin subunit beta 8)
- JAK2 (Janus kinase 2)
- KCTD20 (potassium channel tetramerization domain containing 20)
- LMBRD1 (LMBR1 domain containing 1)
- LMO4 (LIM domain only 4)
- LRP1 (LDL receptor related protein 1)
- LSM3 (LSM3 homolog, U6 small nuclear RNA and mRNA degradation associated)
- LYST (lysosomal trafficking regulator)
- LZIC (leucine zipper and CTNNBIP1 domain containing)
- MED10 (mediator complex subunit 10)
- MEGF9 (multiple EGF like domains 9)
- MRPL12 (mitochondrial ribosomal protein L12)
- MTARC2 (mitochondrial amidoxime reducing component 2)
- MTERF1 (mitochondrial transcription termination factor 1)
- NDEL1 (nudE neurodevelopment protein 1 like 1)
- NEBL (nebulette)
- NFU1 (NFU1 iron-sulfur cluster scaffold)
- NFYB (nuclear transcription factor Y subunit beta)
- NME6 (NME/NM23 nucleoside diphosphate kinase 6)
- NNT (nicotinamide nucleotide transhydrogenase)
- PARP16 (poly(ADP-ribose) polymerase family member 16)
- PCLO (piccolo presynaptic cytomatrix protein)
- PCMTD2 (protein-L-isoaspartate (D-aspartate) O-methyltransferase domain containing 2)
- PDE9A (phosphodiesterase 9A)
- PDSS2 (decaprenyl diphosphate synthase subunit 2)
- PEX19 (peroxisomal biogenesis factor 19)
- PEX5 (peroxisomal biogenesis factor 5)
- PHF1 (PHD finger protein 1)
- PIP (prolactin induced protein)
- POLR2I (RNA polymerase II subunit I)
- PPP3R1 (protein phosphatase 3 regulatory subunit B, alpha)
- PPT1 (palmitoyl-protein thioesterase 1)
- PREX1 (phosphatidylinositol-3,4,5-trisphosphate dependent Rac exchange factor 1)
- RAD23A (RAD23 nucleotide excision repair protein A)
- RAD51B (RAD51 paralog B)
- RBM20 (RNA binding motif protein 20)
- RGS12 (regulator of G protein signaling 12)
- RSAD1 (radical S-adenosyl methionine domain containing 1)
- RTL8C (retrotransposon Gag like 8C)
- S100A5 (S100 calcium binding protein A5)
- SBSN (suprabasin)
- SELENOW (selenoprotein W)
- SEMA4B (semaphorin 4B)
- SEMG1 (semenogelin 1)
- SFI1 (SFI1 centrin binding protein)
- SGMS2 (sphingomyelin synthase 2)
- SIRT3 (sirtuin 3)
- SLX4IP (SLX4 interacting protein)
- SMIM19 (small integral membrane protein 19)
- SORT1 (sortilin 1)
- SOX12 (SRY-box transcription factor 12)
- SPATA20 (spermatogenesis associated 20)
- SPC24 (SPC24 component of NDC80 kinetochore complex)
- SPNS1 (SPNS lysolipid transporter 1, lysophospholipid)
- SS18 (SS18 subunit of BAF chromatin remodeling complex)
- STARD13 (StAR related lipid transfer domain containing 13)
- SYTL2 (synaptotagmin like 2)
- TBCEL (tubulin folding cofactor E like)
- TCF7L2 (transcription factor 7 like 2)
- TGFB1I1 (transforming growth factor beta 1 induced transcript 1)
- TIMM10 (translocase of inner mitochondrial membrane 10)
- TMC4 (transmembrane channel like 4)
- TMC5 (transmembrane channel like 5)
- TMEM222 (transmembrane protein 222)
- TMEM9 (transmembrane protein 9)
- TRIAP1 (TP53 regulated inhibitor of apoptosis 1)
- UBE2B (ubiquitin conjugating enzyme E2 B)
- UBE2C (ubiquitin conjugating enzyme E2 C)
- UBE2G1 (ubiquitin conjugating enzyme E2 G1)
- VGLL4 (vestigial like family member 4)
- VIM (vimentin)
- YAF2 (YY1 associated factor 2)
- ZCCHC10 (zinc finger CCHC-type containing 10)
- ZDHHC8 (zDHHC palmitoyltransferase 8)
- ZFPM1 (zinc finger protein, FOG family member 1)
- ZNF146 (zinc finger protein 146)
- ZNF2 (zinc finger protein 2)
- ZNF227 (zinc finger protein 227)
- ZNF362 (zinc finger protein 362)
- ZNF395 (zinc finger protein 395)
- ZNF460 (zinc finger protein 460)
- ZNF561 (zinc finger protein 561)
- ZNF576 (zinc finger protein 576)
- ZNF624 (zinc finger protein 624)

Down-regulated or lower (143):
- ABCD4 (ATP binding cassette subfamily D member 4)
- ABHD2 (abhydrolase domain containing 2, acylglycerol lipase)
- ABHD3 (abhydrolase domain containing 3, phospholipase)
- ADCY10 (adenylate cyclase 10)
- ADCY9 (adenylate cyclase 9)
- ADGRG1 (adhesion G protein-coupled receptor G1)
- ADSS1 (adenylosuccinate synthase 1)
- ALDH1A1 (aldehyde dehydrogenase 1 family member A1)
- ALKBH2 (alkB homolog 2, alpha-ketoglutarate dependent dioxygenase)
- APOB (apolipoprotein B)
- APPL2 (adaptor protein, phosphotyrosine interacting with PH domain and leucine zipper 2)
- ATG4B (autophagy related 4B cysteine peptidase)
- B2M (beta-2-microglobulin)
- B4GALT2 (beta-1,4-galactosyltransferase 2)
- B4GALT5 (beta-1,4-galactosyltransferase 5)
- BAHCC1 (BAH domain and coiled-coil containing 1)
- BRD10 (bromodomain containing 10)
- CAMK1 (calcium/calmodulin dependent protein kinase I)
- CCND3 (cyclin D3)
- CD63 (CD63 molecule)
- CDK18 (cyclin dependent kinase 18)
- CDKN3 (cyclin dependent kinase inhibitor 3)
- CEP295 (centrosomal protein 295)
- CNTRL (centriolin)
- COL13A1 (collagen type XIII alpha 1 chain)
- COL5A1 (collagen type V alpha 1 chain)
- CR2 (complement C3d receptor 2)
- CSNK1A1L (casein kinase 1 alpha 1 like)
- CTHRC1 (collagen triple helix repeat containing 1)
- DNAH6 (dynein axonemal heavy chain 6)
- DRC4 (dynein regulatory complex subunit 4)
- ECM1 (extracellular matrix protein 1)
- EMC10 (ER membrane protein complex subunit 10)
- EPB41L4B (erythrocyte membrane protein band 4.1 like 4B)
- EPHA1 (EPH receptor A1)
- ERBB3 (erb-b2 receptor tyrosine kinase 3)
- F8 (coagulation factor VIII)
- FBXL17 (F-box and leucine rich repeat protein 17)
- FBXW2 (F-box and WD repeat domain containing 2)
- FGFBP1 (fibroblast growth factor binding protein 1)
- FN1 (fibronectin 1)
- FOSL1 (FOS like 1, AP-1 transcription factor subunit)
- FYRD1 (FYRN and FYRC domains INO80 complex interactor 1)
- GATA6 (GATA binding protein 6)
- GNB5 (G protein subunit beta 5)
- HAS3 (hyaluronan synthase 3)
- HOXB7 (homeobox B7)
- ICAM5 (intercellular adhesion molecule 5)
- IFITM3 (interferon induced transmembrane protein 3)
- IL13RA1 (interleukin 13 receptor subunit alpha 1)
- IQCE (IQ motif containing E)
- ITM2B (integral membrane protein 2B)
- KDM5B (lysine demethylase 5B)
- KHK (ketohexokinase)
- KMT2B (lysine methyltransferase 2B)
- LAPTM4A (lysosomal protein transmembrane 4 alpha)
- LMLN (leishmanolysin like peptidase)
- LPCAT3 (lysophosphatidylcholine acyltransferase 3)
- LRFN4 (leucine rich repeat and fibronectin type III domain containing 4)
- LRP10 (LDL receptor related protein 10)
- MAP1LC3B2 (microtubule associated protein 1 light chain 3 beta 2)
- MCRIP2 (MAPK regulated corepressor interacting protein 2)
- MEST (mesoderm specific transcript)
- MEX3C (mex-3 RNA binding family member C)
- MIER2 (MIER family member 2)
- MRPL42 (mitochondrial ribosomal protein L42)
- MYH1 (myosin heavy chain 1)
- MYH15 (myosin heavy chain 15)
- NAB1 (NGFI-A binding protein 1)
- NAV2 (neuron navigator 2)
- NCKAP1L (NCK associated protein 1 like)
- NCKAP5L (NCK associated protein 5 like)
- NCOA4 (nuclear receptor coactivator 4)
- NCOR1 (nuclear receptor corepressor 1)
- NR1D2 (nuclear receptor subfamily 1 group D member 2)
- NR2F2 (nuclear receptor subfamily 2 group F member 2)
- NR4A1 (nuclear receptor subfamily 4 group A member 1)
- OGFOD2 (2-oxoglutarate and iron dependent oxygenase domain containing 2)
- OMA1 (OMA1 zinc metallopeptidase)
- OSCP1 (organic solute carrier partner 1)
- PAFAH2 (platelet activating factor acetylhydrolase 2)
- PARPBP (PARP1 binding protein)
- PCTP (phosphatidylcholine transfer protein)
- PFKFB2 (6-phosphofructo-2-kinase/fructose-2,6-biphosphatase 2)
- PGD (phosphogluconate dehydrogenase)
- PHLDB3 (pleckstrin homology like domain family B member 3)
- PIGQ (phosphatidylinositol glycan anchor biosynthesis class Q)
- PIWIL2 (piwi like RNA-mediated gene silencing 2)
- PLA2G4A (phospholipase A2 group IVA)
- PLBD2 (phospholipase B domain containing 2)
- PNKD (PNKD metallo-beta-lactamase domain containing)
- PRMT2 (protein arginine methyltransferase 2)
- PTGS1 (prostaglandin-endoperoxide synthase 1)
- RAD9A (RAD9 checkpoint clamp component A)
- RCOR1 (REST corepressor 1)
- RGN (regucalcin)
- RNF220 (ring finger protein 220)
- RUFY2 (RUN and FYVE domain containing 2)
- RUFY3 (RUN and FYVE domain containing 3)
- RWDD2B (RWD domain containing 2B)
- S100A16 (S100 calcium binding protein A16)
- SEMA3B (semaphorin 3B)
- SERAC1 (serine active site containing 1)
- SERPINB8 (serpin family B member 8)
- SERPINE1 (serpin family E member 1)
- SH2B2 (SH2B adaptor protein 2)
- SH3RF2 (SH3 domain containing ring finger 2)
- SLC16A6 (solute carrier family 16 member 6)
- SLC19A2 (solute carrier family 19 member 2)
- SLC2A13 (solute carrier family 2 member 13)
- SLC41A3 (solute carrier family 41 member 3)
- SLC4A3 (solute carrier family 4 member 3)
- SOX6 (SRY-box transcription factor 6)
- SPPL2A (signal peptide peptidase like 2A)
- STK16 (serine/threonine kinase 16)
- SYNE3 (spectrin repeat containing nuclear envelope family member 3)
- SYTL1 (synaptotagmin like 1)
- TBC1D9 (TBC1 domain family member 9)
- TEAD2 (TEA domain transcription factor 2)
- TFAP2A (transcription factor AP-2 alpha)
- TIMM8A (translocase of inner mitochondrial membrane 8A)
- TMEM11 (transmembrane protein 11)
- TMEM179B (transmembrane protein 179B)
- TMEM205 (transmembrane protein 205)
- TMEM39A (transmembrane protein 39A)
- TNFRSF10D (TNF receptor superfamily member 10d)
- TNFRSF12A (TNF receptor superfamily member 12A)
- TNFSF9 (TNF superfamily member 9)
- TPP1 (tripeptidyl peptidase 1)
- TRIM11 (tripartite motif containing 11)
- TTC39A (tetratricopeptide repeat domain 39A)
- TUBAL3 (tubulin alpha like 3)
- TVP23C (trans-golgi network vesicle protein 23 homolog C)
- TXNDC11 (thioredoxin domain containing 11)
- VAV1 (vav guanine nucleotide exchange factor 1)
- VCF1 (VCP nuclear cofactor family member 1)
- VPS54 (VPS54 subunit of GARP complex)
- WDFY1 (WD repeat and FYVE domain containing 1)
- WDR20 (WD repeat domain 20)
- YPEL5 (yippee like 5)
- ZNF22 (zinc finger protein 22)
- ZNF436 (zinc finger protein 436)
- ZSCAN29 (zinc finger and SCAN domain containing 29)
